Set: LJP007 MCF7 24H-AST1306-10
Species: Homo sapiens
Database: Enrichr library LINCS L1000 Chem Pert
Set type: genes differentially expressed after treatment with a drug or compound
Resource: https://clue.io/

Up-regulated or higher (45):
APOD, DIPK1A, STX3, ADAM10, NUPR1, RAB11FIP1, PROM1, KRT5, SPINT2, P4HTM, SGK1, GSDME, RAB29, EPHX1, S100A8, YPEL5, BCL6, VIM, IL6ST, STOM, TBX3, SYNE3, MTCL1, SLC7A7, OAT,
SLC17A5, SERINC5, FHL2, HOXA5, LXN, DEFB1, SAT1, RARRES1, VDAC1, TRIM38, KRT23, KRT13, MID1, SORBS2, OLFM4, SQSTM1, GPX2, GDF15, LCN2, DUSP10

Down-regulated or lower (14):
- HOPX (HOP homeobox)
- ZIC1 (Zic family zinc finger 1)
- GRWD1 (glutamate rich WD repeat containing 1)
- ATAD2 (ATPase family AAA domain containing 2)
- COPS7A (COP9 signalosome subunit 7A)
- RPA3 (replication protein A3)
- CSRP2 (cysteine and glycine rich protein 2)
- ITM2A (integral membrane protein 2A)
- ADI1 (acireductone dioxygenase 1)
- PDGFC (platelet derived growth factor C)
- FAH (fumarylacetoacetate hydrolase)
- PXMP2 (peroxisomal membrane protein 2)
- PRDX2 (peroxiredoxin 2)
- JMJD6 (jumonji domain containing 6, arginine demethylase and lysine hydroxylase)
